Vemurafenib_MIA PaCa-2
Homo sapiens, Harmonizome dataset Tahoe Therapeutics Tahoe 100M Perturbation Atlas

Vemurafenib perturbation in MIA PaCa-2 cell line (Tahoe Therapeutics)

Set type: drug perturbation
Association: gene-drug perturbation associations by differential expression of gene following drug perturbation
Measurement: gene expression by RNA-seq

Increased expression (100):
- DST (dystonin)
- TP63 (tumor protein p63)
- PSD3 (pleckstrin and Sec7 domain containing 3)
- GBE1 (1,4-alpha-glucan branching enzyme 1)
- IMMP2L (inner mitochondrial membrane peptidase subunit 2)
- PARP14 (poly(ADP-ribose) polymerase family member 14)
- SOD2 (superoxide dismutase 2)
- HDAC9 (histone deacetylase 9)
- BIRC3 (baculoviral IAP repeat containing 3)
- SEMA3C (semaphorin 3C)
- ZSWIM6 (zinc finger SWIM-type containing 6)
- TNS3 (tensin 3)
- PDE10A (phosphodiesterase 10A)
- MACF1 (microtubule actin crosslinking factor 1)
- EGFR (epidermal growth factor receptor)
- CAPRIN2 (caprin family member 2)
- RNF213 (ring finger protein 213)
- GOLGB1 (golgin B1)
- WARS1 (tryptophanyl-tRNA synthetase 1)
- BNIP3L (BCL2 interacting protein 3 like)
- RUNX1 (RUNX family transcription factor 1)
- PRELID2 (PRELI domain containing 2)
- SP100 (SP100 nuclear body protein)
- DDX60L (DExD/H-box 60 like)
- KCNMA1 (potassium calcium-activated channel subfamily M alpha 1)
- NFAT5 (nuclear factor of activated T cells 5)
- ZDHHC14 (zDHHC palmitoyltransferase 14)
- CFLAR (CASP8 and FADD like apoptosis regulator)
- WWTR1 (WW domain containing transcription regulator 1)
- INTS6 (integrator complex subunit 6)
- DNER (delta/notch like EGF repeat containing)
- HOMER1 (homer scaffold protein 1)
- EHBP1 (EH domain binding protein 1)
- NEK10 (NIMA related kinase 10)
- PLEKHA4 (pleckstrin homology domain containing A4)
- ZBTB38 (zinc finger and BTB domain containing 38)
- NPAS2 (neuronal PAS domain protein 2)
- HIVEP2 (HIVEP zinc finger 2)
- COL5A2 (collagen type V alpha 2 chain)
- GNGT1 (G protein subunit gamma transducin 1)
- ASAP1 (ArfGAP with SH3 domain, ankyrin repeat and PH domain 1)
- PLSCR1 (phospholipid scramblase 1)
- IQCJ-SCHIP1 (IQCJ-SCHIP1 readthrough)
- MBD5 (methyl-CpG binding domain protein 5)
- MB21D2 (Mab-21 domain containing 2)
- HSPA8 (heat shock protein family A (Hsp70) member 8)
- ABTB2 (ankyrin repeat and BTB domain containing 2)
- EIF2AK2 (eukaryotic translation initiation factor 2 alpha kinase 2)
- SPTAN1 (spectrin alpha, non-erythrocytic 1)
- ZNF638 (zinc finger protein 638)
- LPP (LIM domain containing preferred translocation partner in lipoma)
- KDM4C (lysine demethylase 4C)
- IFIT2 (interferon induced protein with tetratricopeptide repeats 2)
- SDCCAG8 (SHH signaling and ciliogenesis regulator SDCCAG8)
- MYOF (myoferlin)
- MBNL2 (muscleblind like splicing regulator 2)
- ARFGEF3 (ARFGEF family member 3)
- CSMD3 (CUB and Sushi multiple domains 3)
- ZBTB1 (zinc finger and BTB domain containing 1)
- HERC4 (HECT and RLD domain containing E3 ubiquitin protein ligase 4)
- LYST (lysosomal trafficking regulator)
- ZBTB20 (zinc finger and BTB domain containing 20)
- EPHA4 (EPH receptor A4)
- IFIT3 (interferon induced protein with tetratricopeptide repeats 3)
- RAD51B (RAD51 paralog B)
- MYCBP2 (MYC binding protein 2)
- BICD1 (BICD cargo adaptor 1)
- DTX3L (deltex E3 ubiquitin ligase 3L)
- AGAP1 (ArfGAP with GTPase domain, ankyrin repeat and PH domain 1)
- IFIH1 (interferon induced with helicase C domain 1)
- DOCK1 (dedicator of cytokinesis 1)
- OAS3 (2'-5'-oligoadenylate synthetase 3)
- AHI1 (Abelson helper integration site 1)
- APOLD1 (apolipoprotein L domain containing 1)
- EEF1A1 (eukaryotic translation elongation factor 1 alpha 1)
- RSAD2 (radical S-adenosyl methionine domain containing 2)
- HIVEP1 (HIVEP zinc finger 1)
- TTC3 (tetratricopeptide repeat domain 3)
- SPIDR (scaffold protein involved in DNA repair)
- TSC22D1 (TSC22 domain family member 1)
- ZMIZ1 (zinc finger MIZ-type containing 1)
- RAPH1 (Ras association (RalGDS/AF-6) and pleckstrin homology domains 1)
- STAT1 (signal transducer and activator of transcription 1)
- AEBP2 (AE binding protein 2)
- PRKCE (protein kinase C epsilon)
- SQSTM1 (sequestosome 1)
- ASPH (aspartate beta-hydroxylase)
- RALGAPA2 (Ral GTPase activating protein catalytic subunit alpha 2)
- SLCO1B3-SLCO1B7 (SLCO1B3-SLCO1B7 readthrough)
- TFPI (tissue factor pathway inhibitor)
- WDR27 (WD repeat domain 27)
- EXT1 (exostosin glycosyltransferase 1)
- FBXL17 (F-box and leucine rich repeat protein 17)
- BCAR3 (BCAR3 adaptor protein, NSP family member)
- ITPR2 (inositol 1,4,5-trisphosphate receptor type 2)
- MTHFD2L (methylenetetrahydrofolate dehydrogenase (NADP+ dependent) 2 like)
- SUMF1 (sulfatase modifying factor 1)
- CUBN (cubilin)
- AKAP12 (A-kinase anchoring protein 12)
- WNK1 (WNK lysine deficient protein kinase 1)

Decreased expression (100):
- VIM (vimentin)
- GAPDH (glyceraldehyde-3-phosphate dehydrogenase)
- PTMA (prothymosin alpha)
- HSPA5 (heat shock protein family A (Hsp70) member 5)
- TMSB10 (thymosin beta 10)
- MT2A (metallothionein 2A)
- HSP90B1 (heat shock protein 90 beta family member 1)
- TMSB4X (thymosin beta 4 X-linked)
- HSP90AA1 (heat shock protein 90 alpha family class A member 1)
- RPL35A (ribosomal protein L35a)
- RAI1 (retinoic acid induced 1)
- NUCKS1 (nuclear casein kinase and cyclin dependent kinase substrate 1)
- PABPC1 (poly(A) binding protein cytoplasmic 1)
- FTL (ferritin light chain)
- CENPF (centromere protein F)
- POTEF (POTE ankyrin domain family member F)
- GPRC5A (G protein-coupled receptor class C group 5 member A)
- ERO1A (endoplasmic reticulum oxidoreductase 1 alpha)
- HSP90AB1 (heat shock protein 90 alpha family class B member 1)
- GARS1 (glycyl-tRNA synthetase 1)
- CANX (calnexin)
- ERRFI1 (ERBB receptor feedback inhibitor 1)
- SRGAP1 (SLIT-ROBO Rho GTPase activating protein 1)
- TPT1 (tumor protein, translationally-controlled 1)
- TOP2A (DNA topoisomerase II alpha)
- YBX1 (Y-box binding protein 1)
- WSB1 (WD repeat and SOCS box containing 1)
- RPS19 (ribosomal protein S19)
- SRGN (serglycin)
- SLC38A2 (solute carrier family 38 member 2)
- TOP1 (DNA topoisomerase I)
- LOC112694756 (uncharaterized LOC112694756)
- DLG1 (discs large MAGUK scaffold protein 1)
- MAP1LC3B (microtubule associated protein 1 light chain 3 beta)
- KHDRBS1 (KH RNA binding domain containing, signal transduction associated 1)
- EIF1 (eukaryotic translation initiation factor 1)
- RTN4 (reticulon 4)
- RBM25 (RNA binding motif protein 25)
- RPS24 (ribosomal protein S24)
- NPM1 (nucleophosmin 1)
- ACTG1 (actin gamma 1)
- SEPTIN7 (septin 7)
- RPL23 (ribosomal protein L23)
- KPNB1 (karyopherin subunit beta 1)
- EIF4A1 (eukaryotic translation initiation factor 4A1)
- RPS8 (ribosomal protein S8)
- PPP2R2A (protein phosphatase 2 regulatory subunit Balpha)
- HNRNPA2B1 (heterogeneous nuclear ribonucleoprotein A2/B1)
- MT1X (metallothionein 1X)
- ARL6IP1 (ARL6 interacting reticulophagy regulator 1)
- HSPA9 (heat shock protein family A (Hsp70) member 9)
- SMC4 (structural maintenance of chromosomes 4)
- VDAC1 (voltage dependent anion channel 1)
- RPL19 (ribosomal protein L19)
- TPI1 (triosephosphate isomerase 1)
- WDR45B (WD repeat domain 45B)
- SMURF2 (SMAD specific E3 ubiquitin protein ligase 2)
- RPS6 (ribosomal protein S6)
- ENO1 (enolase 1)
- MATR3 (matrin 3)
- XPO1 (exportin 1)
- SYNCRIP (synaptotagmin binding cytoplasmic RNA interacting protein)
- PGK1 (phosphoglycerate kinase 1)
- RPLP2 (ribosomal protein lateral stalk subunit P2)
- MKI67 (marker of proliferation Ki-67)
- RPLP1 (ribosomal protein lateral stalk subunit P1)
- SERPINE1 (serpin family E member 1)
- AHNAK (AHNAK nucleoprotein)
- SRPK2 (SRSF protein kinase 2)
- ZNF292 (zinc finger protein 292)
- RPL8 (ribosomal protein L8)
- WASF2 (WASP family member 2)
- ARID4B (AT-rich interaction domain 4B)
- RPL12 (ribosomal protein L12)
- HSPD1 (heat shock protein family D (Hsp60) member 1)
- APP (amyloid beta precursor protein)
- PRRC2C (proline rich coiled-coil 2C)
- MAP3K2 (mitogen-activated protein kinase kinase kinase 2)
- KDM3A (lysine demethylase 3A)
- RPLP0 (ribosomal protein lateral stalk subunit P0)
- TM4SF1 (transmembrane 4 L six family member 1)
- RPS23 (ribosomal protein S23)
- NOP58 (NOP58 ribonucleoprotein)
- LDHA (lactate dehydrogenase A)
- DEK (DEK proto-oncogene)
- OGA (O-GlcNAcase)
- S100A10 (S100 calcium binding protein A10)
- S100A6 (S100 calcium binding protein A6)
- ITGB1 (integrin subunit beta 1)
- RPS14 (ribosomal protein S14)
- TMEM41B (transmembrane protein 41B)
- ANLN (anillin, actin binding protein)
- OLA1 (Obg like ATPase 1)
- TRA2A (transformer 2 alpha homolog)
- SLC25A36 (solute carrier family 25 member 36)
- CELF1 (CUGBP Elav-like family member 1)
- TOMM20 (translocase of outer mitochondrial membrane 20)
- ADGRG6 (adhesion G protein-coupled receptor G6)
- S100A9 (S100 calcium binding protein A9)
- CALM2 (calmodulin 2)
